SARS-CoV MA15_Day7-CXCR3KO_None_GSE50878
Homo sapiens, Harmonizome dataset GEO Signatures of Differentially Expressed Genes for Viral Infections

Study: GSE50878
Link: http://www.ncbi.nlm.nih.gov/geo/query/acc.cgi?acc=GSE50878
Set type: virus perturbation
Association: gene-virus associations by differential expression of gene following viral infection
Measurement: gene expression by microarray

Increased expression (300):
PYCARD, TIMM13, NUDT1, NDC80, H2AC20, CSF2RB, SMG7, CHFR, MTPN, H2AC14, CYLD, RRM1, BORA, DDX39A, SUV39H1, DR1, CIAO2B, NSD2, CDCA4, H1-3, MRPS30, RFC5, METRN, PCNA, SH3KBP1,
CS, SP110, HSPA14, RBPJ, LY6E, RAB8A, BANF1, STING1, HDDC2, DUSP2, MCM7, GINS2, EIF1AD, WAS, ASF1B, BUB3, CFB, BATF, POLR1F, VRK1, THYN1, DUSP11, IL2RB, NME1, UBE2L3,
ABRAXAS2, AEBP2, BASP1, SUV39H2, CTDSPL2, TIMELESS, ERGIC2, H2AC6, POLR1D, ATP6V0A2, GOSR1, EIF2B5, CYFIP2, PLEK, FZR1, PML, REST, COA5, BID, ZNRF2, RGS1, KMT5A, KIF11, PLEKHA2, CLIC1,
GEN1, CDK5RAP2, AHCY, GNPTAB, FBXO5, PHF5A, TTC9C, CCT2, FANCD2, TNFAIP3, TNFRSF18, MRPL45, ZDHHC24, INSL6, ARPC5, CGAS, MCM6, MCPH1, RAB4B, SMAP1, EZH2, SFPQ, HAUS8, ZFP91, ARF6,
SAP30BP, TTC13, NRM, BLMH, BLM, UTP3, TRAM2, CCDC80, ASRGL1, PSMC4, TRIOBP, MRPL18, AAGAB, HLA-G, TPD52, TOMM22, MRPL13, CNDP2, EVI2A, UBAC2, ETF1, MAPK6, E2F8, DHX29, GZMK,
BZW1, DNAJB11, CASP1, FBL, EMP3, SEC11C, TMEM176A, SPSB1, MRPL55, RUNDC3B, LARP7, PTP4A2, ORAI2, H2AX, DCTPP1, LEPROTL1, MYH9, DDX1, KEAP1, SMC2, TICRR, PLK1, WRAP53, CDK5RAP3, METAP1,
PLAAT3, SCAMP5, RPA3, SAMD1, CYB5R4, LAP3, DIAPH3, MIS18A, RSRC1, MYBL2, NLRC5, NANS, CCAR1, HNRNPUL1, CFLAR, METRNL, ATP8B2, TAF12, APAF1, MCMBP, CDC42SE1, TRAPPC1, ASNSD1, MPDU1, EIF4E2,
LNPEP, C21orf91, CRYBG1, PCLAF, H2AC1, WWP2, TTLL12, NFKBIE, CCNE1, TBC1D14, TMEM192, C3AR1, GPR65, TMCO4, RPA2, ACTR3, NTPCR, MGARP, CCR2, MARCHF1, CD2BP2, NMT1, HDAC6, TIMM17B, HELB,
CKAP5, CENPW, GATM, RPL27, NEFH, PRR12, NPAT, HEMGN, PKMYT1, RUNX2, LPXN, HOXB1, CDCA2, COPB1, UCHL3, ZWILCH, CSNK2B, ARHGAP11A, SF3B3, NUP50, OSTC, CD4, SAC3D1, ARRB2, CTNNBL1,
SESN2, MTBP, NCOA7, ATAD5, RUMY1, PPP3CC, ADGRB1, WDR26, AP2S1, PGP, CAP1, ADGRB2, HDGF, CD82, TAPBP, AKT1, EFHD2, EIF3E, PMS1, TNFRSF11A, PRR11, PIGK, CASP3, MED10, NPY,
TMEM123, PDS5A, APOBEC3B, SERPINB9, NUSAP1, RCC2, ATG12, LYPLA1, TASL, EDEM1, CD53, N4BP1, MRPS27, CDCA5, ARHGAP15, AKR1D1, AP1S3, HSD17B2, RPL31, FXYD5, DDX21, NUDT21, PDE12, IDO1, RAB10,
IFNG, CERCAM, SENP5, LAG3, HMGB2, MOCS3, NLRP5, SIGLEC1, NOA1, EME1, TMA7, TYMS, MAGT1, GRN, RAB8B, AP1S1, COPS3, FRMD8, USP38, LIN9, KNL1, NCAPH2, TRIM59, MCM2, PSMB5

Decreased expression (300):
NFIB, NR3C1, PPL, ECHDC2, PPM1L, SBF2, WDFY3, PIH1D2, HOXA5, SCCPDH, CCDC137, USP54, SOX5, MNAT1, RAB6A, TWSG1, CFAP161, NUDT7, WDR35, PHF21A, TRIM68, ZZZ3, DNAJB2, TRPV3, BKGD,
PIBF1, RO60, CEP63, PGAP4, SGCE, DECR1, CFAP263, MINDY2, RFTN2, PGRMC1, RNASE4, CLPP, MAL2, TBC1D15, ZNF644, OSBPL5, ETV1, NEK5, LRGUK, LCOR, RBMS3, SNAPC3, PHKB, ZNF205, STX3,
ISCA1, SEC63, SNRNP27, SOS2, TTC3, NR6A1, EPAS1, NBEAL1, CRY2, PNPLA8, VLDLR, FBXO30, SLC38A4, ASPA, LIN52, GLS, MTMR10, SHANK3, CFAP100, SEPTIN7, CDYL, ELAPOR1, ZNF23, PACRG, SLAIN2,
KLF5, RPL3, ZBTB4, STK33, KLHL13, TRIP10, ITPR1, VWA3B, MMUT, POU5F2, FTO, MYO1B, NDRG2, TOGARAM2, MGST1, RUSC2, RNF146, ATXN2, CCDC40, CAVIN1, TMEM47, SOCS2, ARMH1, ADAM28, KANK2,
ALDH1A1, MED25, BBS9, FBXL3, TYRO3, ASPH, TIA1, HOOK3, DMD, TRPC6, CTNNA1, CSAD, PRRC2B, SUCLA2, FBXL7, KYAT1, SELENOF, POLR3E, SBDS, RPL18A, TPRG1L, MDH1B, AHCTF1, RFX3, COG3,
PCCB, IFT81, TUSC3, MAPK15, SPEF1, HNRNPR, KANSL1L, AMOT, MRFAP1, ANAPC11, ELMO3, TRIM39, EPS8, ZMYM2, DDR2, STXBP4, FAM47E, DNAJC30, KLHL26, TSPYL2, SIAH1, SNURF, GIGYF1, UBR1, CBFA2T2,
RGS18, PBX1, EIF3G, FCHO2, PLCE1, TCEAL1, KLHL38, FANK1, ZNF32, RNF19A, ZNF395, DRC4, MECOM, RSPH4A, RSPH9, MYH14, SLC5A6, NFAT5, APPBP2, INSIG2, GRIA1, NEK9, BAZ2B, DGKB, RNF187,
DYNC2I2, RHOBTB1, TEKT1, CALML4, CCDC157, DYNC2H1, LCA5, SELENOP, OPLAH, SC5D, CALR3, DCAF11, ADGRA3, GNA11, IDS, FRAT1, SLC24A4, TSR2, ACOT11, ENO4, PLA2R1, PEX11B, PHETA1, PHF2, GLE1,
FZD8, COBL, CFAP70, MAPRE3, IFT43, ABCB6, UNC50, GKAP1, IDH3G, CLDN7, RBPMS, TM4SF1, STK36, NIPBL, NR2F2, ID4, SCP2, DNAJC19, HOATZ, MGLL, SLC5A12, NDST1, CD81, BAG5, UBQLN2,
NSDHL, DRC3, EPB41L4B, PTPRS, NEK11, LMNTD1, H6PD, SCNN1B, DAPK1, ACACB, LHFPL6, MRPS31, PURB, PDS5B, MYO1D, NAXD, SSPN, MAPRE1, RASSF7, FBXO10, LAMA2, IGF1R, DENND11, ABHD14B, PLP1,
ZNF212, DOCK4, SLC49A4, TMEM41A, IL17RC, LOC100129924, SLC22A5, DNAJC12, EMC4, PHKA1, COL20A1, PARD3, BCAR3, TTC9, ZEB1, TBC1D19, KRR1, SYNJ2BP, SQOR, FSD1L, MRPS35, ETFBKMT, ZCCHC14, MYH10, RPL7,
ZNF566, RABL2A, SERPINB6, RABGGTA, RAMAC, MPC2, LPGAT1, IFT70B, ZBTB10, SLC38A11, CYTL1, PCLO, PKP2, ADAM33, CDK14, USP33, ANGPT1, NXPE2, SYN3, TTBK2, IRF6, ZNF706, KALRN, TMCC3, LIMS2
